# puromycin, EC50, 5 d 439530 human GSE6930 sample 3270

Organism: Homo sapiens
Source: Enrichr library Drug Perturbations from GEO
Set type: genes differentially expressed after treatment with a drug or compound
Resource: http://www.ncbi.nlm.nih.gov/geo/

Up-regulated or higher (228):
AFF1, AHSP, AIMP2, AK6, ANP32B, ANXA1, APEX1, ATG14, ATP5F1E, ATP5ME, ATP6V0E1, BCAS2, BPGM, BRD2, BUD31, BZW1, CA2, CBX3, CCNB1IP1, CCT3, CCT5, CCT6A, CD2AP, CDC7, CDV3,
CEBPG, CENPU, CHPT1, CHSY1, CIRBP, CNOT6, COX7A2, COX7B, CPOX, CRA, CROCCP2, CYCS, DAP3, DCK, DDX21, DDX3X, DDX42, DDX46, DDX5, DEK, DHCR24, DKC1, DNAJA1, DNTTIP2, DPYSL2,
DTL, EBNA1BP2, EFNB2, EIF3D, EIF4G2, EIF5, EIF6, ENY2, ESF1, ETF1, EZH2, FABP5, FAM168B, FEN1, FTH1P5, GADD45A, GAR1, GATAD2A, GCLC, GGCT, GLRX5, GNL2, GNL3, GTF2B, GTPBP4,
GYPA, GYPB, GYPE, HBA1, HBA2, HBB, HBD, HBG1, HBG2, HMGN1, HMGN2, HNRNPA1, HNRNPA2B1, HNRNPAB, HNRNPH3, HSP90AA1, HSPA1A, HSPA8, HYPK, IER2, IRAK1, IRS2, ITGAE, JPT1, KDSR,
KHDC4, LAMP1, LPCAT1, LRRC47, LUC7L3, LYZ, MACROH2A2, MAFB, MAP2K3, MARCHF8, MAT2A, MCL1, MKNK2, MKRN1, MPHOSPH6, MYL12B, NCAPG, NETO2, NME1, NME2, NOL11, NOLC1, NOP56, NUCLEOLIN, ODC1,
OPHN1, PCDH7, PFKFB3, PIM1, PITPNB, POMP, PRDX1, PRDX4, PSMA7, PSMC1, PSMC4, PSMD4, PTDSS1, PTMA, PTRH2, RAB5IF, RAE1, RAP1B, RBM15, RBM22, RBM3, RBM38, REXO2, RGS2, RNF11,
RNPS1, RPIA, RPL14, RPL21, RPL24, RPL27, RPL36A, RPL36AL, RPL38, RPL39, RPS21, RPS25, RPS26, RPS27A, RPS29, RPS3, RRM2, RRS1, SEC62, SEM1, SFPQ, SLC20A1, SLC25A37, SLC4A1, SLC7A5,
SLIRP, SMARCE1, SMG1P2, SNRPB2, SNRPE, SNRPG, SPTA1, SRP19, SRSF2, SSB, STAU1, SUCO, SURF2, TBPL1, TCERG1, TENT5C, TFB2M, TFRC, TIMM13, TM9SF3, TMCC2, TMEM126B, TMSB4X, TMX2, TNPO1,
TOP1, TOR1AIP2, TRA2B, TRAK2, TRIP12, TRMT5, TSNAX, TSPAN5, TXNL1, TXNRD1, U2AF1, UFM1, UPF3B, UQCRFS1, VAPA, VBP1, VOPP1, WASHC2C, XK, YPEL5, YRDC, YTHDF1, YTHDF2, ZC3H4, ZFAND5,
ZNF146, ZNF84, ZWINT

Down-regulated or lower (372):
AARS1, ACTA2, ACTR10, ADGRG2, ADH5, AHCY, AHCYL1, AKR1A1, AKR1B1, ALDH2, ALDOA, ALDOC, ANKMY2, ANXA5, ANXA6, AP2M1, AP2S1, APIP, APLP2, ARCN1, ARF1, ARG2, ARHGEF6, ARMCX2, ARPC5,
ASNS, ASS1, ATF4, ATP5F1C, ATP5MC2, ATP5PB, ATP5PD, ATP5PO, ATP6V1F, ATXN10, B2M, BAG6, BANF1, BEX3, BNIP3, BSG, CALCOCO2, CAPN2, CAPNS1, CAPRIN1, CARHSP1, CARM1, CAV2, CBS, CCDC92,
CCNG1, CCNI, CD99, CDKN3, CFL1, CITED2, CKAP4, CKAP5, CLIC1, CLIC4, CLTC, CNN3, COL1A2, COL4A2, COPE, COPG1, COX5A, COX6A1, COX8A, CRLF1, CSNK2B, CUEDC2, CYB5R3, CYC1, DARS1,
DBI, DCXR, DDB1, DDHD2, DDIT4, DSTN, DYNC1I2, DYNLRB1, DYNLT1, DYNLT3, ECI2, ECM1, EIF2S2, EIF2S3, EIF3C, EIF4A1, EIF4B, EIF4EBP1, ELP4, EMP3, ENO1, ENO2, EPHB3, ERP29, ESD,
ETFA, EXTL2, FADS1, FADS2, FAM162A, FBN2, FKBP4, FN1, FSCN1, FYN, GABARAP, GANAB, GAPDH, GINS4, GLG1, GLO1, GLRX, GLYR1, GMPS, GNAS, GNB1, GPX4, GRINA, GRP, GSTA4,
GSTM1, GSTM2, GSTO1, GSTP1, H1-10, H3-3A, H4C3, HACD3, HADHB, HAX1, HEBP1, HINT1, HIRA, HK1, HLA-A, HLTF, HNRNPC, HSD17B12, HSD17B4, HSP90B1, HSPA5, HSPB1, HSPD1, HYOU1, IARS1,
IARS2, ID3, IFITM1, IFITM3, IGFBP2, IL1RAP, ILK, IMPA2, ISYNA1, ITGA5, ITGB2, ITM2A, ITM2B, JAK1, JTB, KDELR2, KLHDC2, KTN1, LAMC1, LAPTM4A, LDB2, LDHA, LEPROT, LGALS1, LITAF,
LMBRD1, LOXL1, LRRC17, LTA4H, MAGED1, MAGED2, MBOAT2, MCM6, MDH1, MDH2, MDK, ME2, METTL22, MIF, MLF2, MLH1, MMADHC, MMD, MMP2, MRPL42, MXRA7, MYH10, MYL6B, NCKAP1, NDFIP1,
NDUFA13, NDUFA7, NDUFB11, NDUFB4, NDUFB5, NDUFS1, NDUFS2, NDUFV1, NDUFV2, NFU1, NIPSNAP1, NIPSNAP2, NKX2-2, NME4, NPTN, NPY1R, NPY5R, NRDC, NSA2, NT5DC2, NTAQ1, NUCB2, NUP37, OLFML3, OXA1L,
P4HB, PAPSS1, PBK, PCBP1, PCDHGA1, PCK2, PDCD6IP, PDGFC, PDHB, PDIA3, PDIA6, PEG10, PFKM, PFN1, PFN2, PGD, PGK1, PGM1, PGRMC1, PHB2, PHGDH, PIGP, PJA2, PKM, PLCXD1,
PLK1, PLVAP, POLR2J, PPA1, PPA2, PPIB, PPP1R14B, PRAME, PRC1, PRCP, PRKAR1A, PRKCB, PRKCSH, PRKRA, PRMT1, PRPF8, PSAT1, PSMA1, PSMA6, PSMD10, PSMD7, PSMD8, PSME1, PSME2, PSMG2,
PTK2, PTPRK, PTPRO, PTTG1, PXDN, QARS, QPRT, RABAC1, RCN2, RDX, RHBDL2, RHOA, RIDA, RNPEP, RPA3, RPL10A, RPL12, RPL13, RPL13A, RPL17, RPL23A, RPL27A, RPL29, RPL3, RPL30,
RPL31, RPL32, RPL4, RPL8, RPLP0, RPS13, RPS16, RPS18, RUBCNL, S100A11, SARS1, SEC23A, SEC31A, SEC61G, SELENOT, SERPINF1, SERPINH1, SH3BGRL3, SLC25A3, SLC25A6, SLC26A2, SNRPA, SNRPB, SNRPD2, SNX3,
SPAG7, SPARC, SRPRA, SSR2, SV2A, TAF10, TAF6, TAGLN2, TBCB, TENT5A, TIMP1, TKT, TM9SF2, TMED10, TMEM230, TMEM258, TMSB15A, TNFAIP6, TNKS2, TOMM20, TPM4, TPX2, TSPAN13, TUBA1B, TUBB4B,
TUBB6, TUBG1, TUFM, TXNDC5, TXNIP, UBC, UBE2C, UBE2E3, UBE2S, UCHL1, UCP2, UGP2, UQCRC1, UXT, VAT1, VIM, VPS28, VPS51, VWA5A, XRCC5, YWHAE, ZNF532

Study: GSE6930
